# Nat6 KD mouse GSE36153 sample 2536

Organism: Mus musculus
Source: Enrichr library Gene Perturbations from GEO
Set type: genes differentially expressed after knockdown, knockout, mutation or overexpression of the named gene
Resource: http://www.ncbi.nlm.nih.gov/geo/

Up-regulated or higher (257):
Fam76a, Smarcd1, Zbtb34, Rgs2, Or1n2, Fah, Tmem116, Tceal6, Tppp3, Gabrr2, Fnip2, Fam131a, Pxmp4, Ptpn4, Ubap1, Golm1, Raver2, Rhou, Iqcf6, Pip5k1c, Rab3d, Pnpla2, Sap30l, Mxd1, Rab6b,
Ube3c, Zfp148, Stam, Chmp2b, Or5d18, Ap3m1, Klhl20, Whr1, Tmem38a, Lrrc58, Prkaa2, Parl, Acaa2, C16ORF13, C17ORF107, Ncoa3, B4galt5, Sord, Rab1b, Lypla2, Nsg1, Mcf2l, St3gal2, Ranbp6, Lmbrd1,
Prkar2a, Idi1, Capn1, Slc27a4, Spz1, Csnk1g2, H2ac25, Tmem132e, Asphd2, Pacrg, Mcrs1, Asxl3, C11ORF70, Rhobtb1, Snapc5, Hycc2, Crtc1, Txndc12, KIAA1715, Nup50, Nudt3, Ythdf1, Gabbr2, Or6b1, Lpcat1,
Ilk, C6ORF165, Ccng2, Enoph1, Rbm15b, Qpctl, Siral2, Oaz1, Vat1, Apobec2, Zdhhc7, Tspan17, Gltpd2, Zik1, H1f2, Lsm14b, Zbtb16, Atp6v1f, Nras, Scarb2, Mat2b, Urod, Fxyd7, Cap2, Esm1,
Zmynd11, Rln1, Prm3, Faf1, Thbs2, H3c8, Pcyt1a, Nanos2, Tceal5, Kctd21, Cmklr2, Vps52, Klf13, Slc7a1, Mapk1, Chrm2, Gk5, Vps26b, Rab8a, Sqle, Chst10, Jpt2, Arrdc4, Trak1, Epb41l3,
Cdr2l, Ppp1r7, Spred3, Mapkapk3, Larp7, Me2, Syt17, Glg1, Stx1a, Pik3cd, C14ORF166, Pi4ka, Sfxn3, Crtac1, Slc9a9, Ssr2, Rgs13, Taf9b, Hnrnpab, Zmat3, Camk2n1, Cs, Capn5, Or2t6, Rsu1,
Mfsd6, Cd81, Gins4, Txnip, Nefh, Sema4a, Snrk, Bloc1s3, Rap2b, Sema4f, Sorl1, Efhd2, Impa1, Heg1, Dhcr24, C9orf72, Antxr2, Or5d14, H2bc1, Coq4, St6gal1, Hoxd12, Cd274, Arl6ip4, Fam81a,
S1pr4, C3ORF14, Taf6, MAGEA11, Sh3kbp1, Ncstn, Cacng5, Dhx40, Scn2b, Or10g9, Mmp17, Trp53inp2, Mafg, Zbtb37, Ccdc6, Rab11b, Rit1, C2ORF47, Hycc1, Tacr2, Or5ar1, OR4A16, Mospd3, Celsr2, Ahr,
Ptpn5, Ywhaq, Rcan1, Rchy1, Nucb1, Clstn2, Pam, Sgpl1, Lix1l, Nkapl, Hipk3, Ralb, Nipsnap2, Hoxc5, Slc20a2, Nacc1, Fam124a, Plxnc1, Ap3d1, Srr, Rnf5, Or52b2, Cox19, C19ORF53, Ubc,
Fam131b, Cyp2s1, Slc41a2, Arhgdia, Maf1, KIAA0930, C2ORF42, Stk16, Ctps2, Nanog, Gnptab, Or2b2, Acaca, Rpl13, Rtn2, C1ORF94, Clic4, Slc45a1, Cpd, Krtap13-1, Neurod4, Kdg4, Fndc3b, Rfk, Slc35a4,
Ssh1, Ptgs2, Chrna4, Prkab2, Epha4, Dgkh, Tmc7

Down-regulated or lower (343):
Pgr, C7ORF31, Arhgap29, Bcap29, Hap1, Slc9a4, Bicd1, Pbk, Wnk1, Cep192, COMMD3-BMI1, Chpt1, Nap1l5, Rif1, Setdb2, Pign, Kyat3, Txndc5, Igfbp3, Aldh5a1, Pde1a, Ankrd44, Dlg1, Ccna2, Senp5,
Npr2, Atp23, Ocm, Grpr, Tmed3, Lrat, Cep68, Gkap1, Synpr, Rexo1, Ogfrl1, Kndc1, Xrcc3, Marchf4, Chrna7, Lnpep, AKR1C3, Pxdn, Rfwd3, Tm6sf2, Plag1, Itga6, Dlgap2, Dna2, Rasgrf2,
Or2a12, C17ORF58, Zscan29, Gria1, TTC30A, Gm2a, St8sia4, Slc12a6, Pms1, Adamts6, Hhip, Mtrf1l, Ppp4r4, Usp47, Sla, Vav3, Taf1d, Plch1, Samd10, Mier3, C17ORF100, UGT1A4, Brip1, Carhsp1, Fbxl21,
Lipa, Yars2, Mtx3, Lin28b, TAS2R14, Ppp1r14c, Pals2, Haghl, Ect2, Slc26a7, Ahi1, Ly6g5b, Lbh, Scrg1, Cybrd1, Ccdc66, Psat1, Prc1, Cth, Casp8ap2, Ptprm, Galnt14, Fzd4, Cemip2, Tas2r139,
Nek7, Ccdc87, Rragd, Sat2, Dab2, Sav1, Tubd1, Grb10, Ttc14, Dsel, Svop, Rad1, Tmem175, Akap5, Slc25a35, Scp2, Ugcg, Phkb, Has3, Sprr1a, Igfbpl1, Caln1, Sertad4, Wee1, Aldh1a3,
Dmp1, Fzd9, Abca5, Klhl5, Steap2, Cbfb, Rab3c, Serinc5, Sec22b, Chrna5, Cryz, Prpf4b, Tmed10, Dcbld1, Kcnh5, Minar1, Dhx33, Ddx3y, Pex3, TAAR8, Rbm43, Zfp652, Mki67, ZNF558, Pfn4,
Senp2, Tmem45a, Phactr4, Ptpn9, Otof, Ccbe1, Dstyk, Rcn1, St3gal6, Sytl5, Ednrb, Gamt, Pygo1, Mbtd1, Zfp641, Atm, Bpnt2, Iqgap2, Rpl35a, Slc24a4, Lrrcc1, Stk3, Terf1, Dnai4, Tgfbr1,
Stag3, Tpk1, Tap1, Ndufc1, C5ORF63, Sgo2a, Gbp6, Tc2n, Utp15, Slc4a7, Tnks2, Cab39l, Triap1, Spryd4, Tmem123, G6pdx, Tmem132d, Sinhcaf, Isca1, Cav2, Pdzd8, Yipf6, Pls1, Doc2b, Cntnap3,
Tmem129, Samd12, Igfbp5, Zup1, Qtrt2, C16ORF52, C12ORF60, Rfc1, Trhr, Il13ra1, Fhdc1, Wdtc1, Tlcd4, Wfs1, Aldh1l2, Chchd5, Esrrg, C8ORF46, Syngr2, Dnajc12, Ndufb3, Pigb, Fkbp14, Sfrp1, Eme2,
Inha, N4bp2, Syt12, Dpy19l4, Fstl5, Pnpt1, Plcxd2, Kif11, Zc3h12b, Epb41l4b, Igf1, Ube2q2, Syt10, Net1, Syde2, C17ORF59, Wdr31, Nudt11, Vegfd, Tmem132c, Scnn1b, H1f0, Smpdl3b, Zfp146, Usp3,
Ddi2, Cntln, Map1lc3a, Faim, ZNF454, Ankrd26, KIAA0101, Fuca2, Lrig1, Rrm2, Gpr21, Dnajc28, Mgrn1, Coro6, Or4k5, Otud6a, Gpc4, Tyms, Npas3, Dusp12, Spp1, Clip4, Zbtb20, Prex2, Etv1,
Tkfc, Napepld, Trhde, Nsun4, Gdf11, Cntnap4, Ocln, Cklf, Ostm1, Zdhhc17, Nde1, Retsat, Pik3r3, Timp3, Sgsh, Zfp697, Rad9b, Ift80, ZNF791, Pdzrn4, Rwdd4a, Gstm5, Ssbp1, Scg2, Nova1,
Igfbp4, Smc2, Elmod2, Mbtps2, Frrs1, Prmt6, Gpr174, Hectd1, PCDHGB3, Gnai3, Bub1, Ryr3, Agps, Lancl3, Adamts3, Bfar, Usp46, Hdhd3, Prkdc, Layn, Trp53inp1, Ppat, Cyp11a1, Cdc25c, Herc3,
Kcnb2, Pcsk6, Pecr, Cr2, Gabrg1, Rbms3, Poli, Fndc5, Mtfr1, Pcm1, Ada, Zbtb26, UGT1A3, Tcp11l1, Allc, Prr11, Ubl5, Spry4

Study: GSE36153
